Organism: Homo sapiens
Source: Harmonizome dataset Tahoe Therapeutics Tahoe 100M Perturbation Atlas
Set type: drug perturbation
Association: gene-drug perturbation associations by differential expression of gene following drug perturbation
Measurement: gene expression by RNA-seq

Increased expression (100):
TP63, CAPRIN2, NFAT5, WARS1, SDK1, PSD3, STAT1, BCAR3, HLA-B, CADM2, ANGPTL4, RPS12, PLSCR1, PRELID2, MT1E, RPS3, HLA-C, RACK1, RASSF8, NT5E, CFLAR, ZC3HAV1, RPS8, RIGI, PLEKHA4,
TRIM56, PDE10A, EIF2AK2, FTH1, IFI6, RPL37A, ZDHHC14, B2M, RAB27B, FERMT1, DNTTIP1, TSC22D1, DNER, IFIH1, DPYSL2, DST, CSMD3, ITGB1, HELZ2, SLK, CRYBG3, RPS17, BARX2, RPS27, SP100,
OAS3, SERPINA3, MEF2A, SEMA3A, PYGL, RPL36, HSPA8, OSMR, TGM2, RPL12, IMMP2L, ZMIZ1, RPL31, IFIT3, STX1A, TNFAIP2, IFIT1, PRKCE, GPAT3, SLC25A37, BEGAIN, UBE2G2, IQCJ-SCHIP1, HLA-E, RPL37,
OASL, RNF213, PARP12, MAP4K4, INPP4B, PPFIA4, CEP290, TMEM63A, ZNF395, RPL30, TNS3, MGAT4B, SVIL, PLAUR, TDRD7, RTTN, EIF4H, PCDH1, GYS1, TNFRSF6B, KTN1, RBMS1, PTP4A2, NAV1, PITPNC1

Decreased expression (100):
GAPDH, VIM, HSPA5, HSP90B1, PTMA, TXNRD1, TMSB10, DLG1, SRGAP1, GPRC5A, CANX, TMSB4X, PABPC1, SCD, GARS1, ERRFI1, POTEF, HSP90AA1, APP, MAP1LC3B, SMURF2, ERO1A, RAI1, SLC38A2, HSP90AB1,
LDHA, UAP1, TOP1, SPAG9, AHNAK, NPM1, KDM3A, ANKRD11, JMJD1C, HSPA9, EIF1, PPP2R2A, P4HB, EIF4A1, NUCKS1, TMEM123, ANKRD28, PGK1, ARID4B, IGF2BP3, EREG, TRIO, WASF2, USP34, KMT2C,
YWHAZ, GOLGA4, LRPPRC, FMNL2, TOP2A, SYNCRIP, EZR, RLF, PHLDB2, GLG1, LMAN1, ANXA1, SRGN, MYOF, OGA, RBM39, YWHAE, TAOK1, RAB7A, ZFAND3, FNDC3B, FLNB, TFRC, ZNF292, CNOT1,
HNRNPU, KHDRBS1, ADGRG6, PDIA6, CENPF, AP3B1, SBF2, STRN3, XPO1, HNRNPA2B1, ASH1L, UBC, IARS1, BRWD1, QKI, SRP54, GLS2, BIRC6, IGF2BP2, TSC22D2, FUS, EHBP1, PUM2, MAP4, TRA2A

Gene set: Elagolix sodium_MIA PaCa-2
Elagolix sodium perturbation in MIA PaCa-2 cell line (Tahoe Therapeutics)
